# SH3GL2

Organism: Homo sapiens
Source: Enrichr library LINCS L1000 CRISPR KO Consensus Sigs
Set type: genes differentially expressed after knockdown, knockout, mutation or overexpression of the named gene
Resource: https://maayanlab.cloud/sigcom-lincs/#/Download

Up-regulated or higher (248):
ABCA8, ABLIM1, ACSL5, ACTA1, ADGRF5, ADGRG2, ADH1B, AGR2, AGT, AGTR1, ALOX5, ANOS1, AQP3, ARAP3, ARHGEF12, ASPN, ATP10B, ATP1A1, ATP1A2, ATP2A2, AXL, AZGP1, BAG3, BEX3, BIN1,
BMP2, BST2, BTG2, C1R, C1S, C3, C7, CALD1, CASP10, CAVIN1, CBFB, CCN2, CD320, CDC42EP4, CDC42SE1, CEACAM1, CEACAM5, CFI, CKM, CLIC5, COL10A1, CRABP1, CSRP3, CST1, CTSE,
CXCL14, DACH1, DCHS1, DCN, DDX60, DES, DNAJA3, DPYSL3, DUOX2, ECM1, ECM2, EDNRA, EEF1A2, EMP2, EPHB2, ETS2, F3, FASN, FERMT1, FILIP1L, FOXF1, FOXO1, FRZB, FSTL1, FXYD3,
FXYD6, GABRE, GAS1, GATA6, GBP1, GDF15, GIMAP4, GLCE, GOLGA8H, GPA33, GPRASP1, GPX1, GPX2, GRIA2, GRK5, HEATR1, HERC5, HERC6, HLA-G, HNRNPA1, HOPX, HSD17B6, HSPB8, ID1, IFI16,
IFI44, IFI44L, IFIT1, IFIT2, IFIT3, IFIT5, IGF1, IKBKE, IL20RA, IRS2, ISG15, ISG20, ITPR3, KANK1, KLHL41, KRT20, LGALS3BP, LGR5, LHFPL6, LIMCH1, LMO2, LOXL2, LPL, LRIG1, LRP4,
LUM, LXN, LY6E, LYZ, MARCKSL1, MB, MBOAT7, MEOX2, MKNK2, MOCOS, MSLN, MTUS1, MX1, MX2, MYBPC1, MYL1, MYL2, NEBL, NEFH, NELL2, NES, NFE2L3, NID1, NMI, NNMT,
NOX1, NPTX2, NPY1R, NR2F1, NR2F2, NUP85, OAS1, OAS2, OAS3, OASL, OLFML3, OPHN1, OSBPL10, PBX1, PCMTD2, PCSK1, PCSK6, PDE4A, PDLIM3, PDLIM5, PDZD2, PDZK1IP1, PGAP1, PLA2G2A, PLAC8,
PLAT, PLAUR, PLIN2, PLN, PLS3, PLSCR3, PODXL, PPARG, PRDX2, PSMB8, PTCH1, PTK2, PTPRZ1, RARRES2, RET, RHOBTB3, RPS4Y1, RPS6KA1, RSAD2, RTN2, S100P, SAMD4A, SCD, SCD5, SCUBE2,
SDC1, SERPINA1, SERPING1, SIK1, SLC43A3, SLC44A4, SLCO1B3, SLCO4A1, SMPX, SORBS1, SORD, SP110, SRPX2, SRSF5, STAT6, STON1, SUCLG2, SYBU, TBC1D4, TBX3, TCIM, TCN1, TENT5A, TFF1, TFF3,
TGFB1I1, TGFBI, TIMP1, TMEM158, TMSB15A, TNFSF10, TNNC1, TNNC2, TNNI1, TNNI2, TRIM14, TRIM22, TSPAN8, TTN, UBE2S, UNC13B, USP7, VIPR1, WEE1, WWP1, XAF1, ZBTB20, ZDHHC6

Down-regulated or lower (241):
ANPEP, HMBOX1, IPO13, LBP, SLC50A1, FUCA1, KRT7, SLC14A1, KRT5, BANF1, MYB, TBL1XR1, MED28, GAPDH, ADAMTS1, CXCL12, CD9, HSPA2, FOXC1, PPP1R14B, RAP1GAP2, CYP1B1, AKR1C1, MAGEA3, KRAS,
ENO1, PRPF4, LTF, DENND1B, AHR, GLUL, CCL18, ATP2B4, CREB1, MNAT1, TFDP2, IRF5, CCR7, CDC42, IGSF3, RER1, KPNA4, YWHAH, TKTL1, MAPK1, TMEM223, DSP, CHEK2, CCL13, RNF141,
CTSZ, CORO1C, MTCH2, NCBP2, S100A14, SNX3, SI, NMD3, RAB38, PDP1, TNIP1, ARL6IP5, CDH16, GLDC, SLC3A1, SELENOT, ATP6V1C1, S100A8, WSB1, CCNG2, TEX30, GPR88, XCL1, LGALS2, LGALS3,
PDCD10, CNOT4, IGLL1, UBE2E3, SMURF2, S100A7, CTSV, RUBCN, CCNB1IP1, EIF5, PRKCH, IRF4, RRAGC, ANO10, TACSTD2, VCX2, DDIT3, KLHL24, DEPTOR, MAN1A1, HLTF, AKR7A2, HDAC2, FOXD1, AMDHD2,
SELENOP, YME1L1, SMAD1, CCN3, TPD52L1, AREG, WDR91, ARMCX6, PCP4, VTCN1, CD84, KDELR3, CHIC2, KYNU, CEBPG, USP25, TRMT112, ZNF544, SPINK2, GOLT1B, SLC15A2, BPGM, SNX11, TFPI2, CSTA,
SYNGR3, CCDC88A, ALDH8A1, RRAS2, TMPRSS3, PFKP, CLDN7, PERP, RNF19A, SLCO4C1, UBE2W, SST, VCAM1, PENK, CARMIL1, PEG10, SCN3A, POLG2, TFRC, HDAC9, CRIPT, PROM1, MAL, CA12, ADK,
ACOT7, CD59, NBPF10, PHACTR1, EPHX1, GRB14, MAGEA6, REEP5, FGB, SPTSSA, EREG, FCER2, STC2, DNTT, SYCP2, SERPINB2, GPR137B, GAS6, VNN1, STK3, FXYD2, FOXG1, TM4SF20, CRYL1, THBS2,
TFEC, DMXL2, PIK3R1, MYO5A, SRP54, AKR1C3, EFHD1, SEPHS2, PICALM, TPTE, KRT14, GALNT3, COG5, EMX2, ITCH, DEFB1, LDOC1, KRT6A, UCHL1, SPINT2, ERBB4, LMO4, HAL, CST6, HOXC10,
VAMP2, SGCE, OAT, MAGEA12, G6PD, RIT1, MLF1, SERPINI1, TMEM267, CD2AP, PLCB1, CD200, APOBEC3B, RORA, S100A9, AKR1C2, GLOD4, KCTD12, NFE2, DNAJC15, ODC1, NDUFV1, DNAJC6, KRT19, RBM47,
APBB1IP, GULP1, MGAM, TRAM1, MYCN, PTX3, FAU, ARHGAP26, TOX, RHCG, SH2D1A, SMG7, RAD23B, FTH1, PDGFC, ANKRD12
